# CPC002 HCC515 24H-ebt or (erichrome black t)-10.0

Organism: Homo sapiens
Source: Enrichr library LINCS L1000 Chem Pert
Set type: genes differentially expressed after treatment with a drug or compound
Resource: https://clue.io/

Up-regulated or higher (37):
- ABCA4 (ATP binding cassette subfamily A member 4)
- AKT1 (AKT serine/threonine kinase 1)
- ALPG (alkaline phosphatase, germ cell)
- AMDHD2 (amidohydrolase domain containing 2)
- ANK2 (ankyrin 2)
- APC2 (APC regulator of Wnt signaling pathway 2)
- ASMT (acetylserotonin O-methyltransferase)
- ATP2C1 (ATPase secretory pathway Ca2+ transporting 1)
- ATXN10 (ataxin 10)
- BIRC2 (baculoviral IAP repeat containing 2)
- BRAP (BRCA1 associated protein)
- C19orf53 (chromosome 19 open reading frame 53)
- CD247 (CD247 molecule)
- CDKN2D (cyclin dependent kinase inhibitor 2D)
- DNAJA2 (DnaJ heat shock protein family (Hsp40) member A2)
- DNAJC9 (DnaJ heat shock protein family (Hsp40) member C9)
- FBXO38 (F-box protein 38)
- FGA (fibrinogen alpha chain)
- GADD45B (growth arrest and DNA damage inducible beta)
- GHR (growth hormone receptor)
- GPR37 (G protein-coupled receptor 37)
- GRN (granulin precursor)
- GTF2H3 (general transcription factor IIH subunit 3)
- IL6ST (interleukin 6 cytokine family signal transducer)
- LAMC3 (laminin subunit gamma 3)
- LRFN4 (leucine rich repeat and fibronectin type III domain containing 4)
- NKAPD1 (NKAP domain containing 1)
- PLP1 (proteolipid protein 1)
- PLS3 (plastin 3)
- PLSCR4 (phospholipid scramblase 4)
- PSMB8 (proteasome 20S subunit beta 8)
- RAD50 (RAD50 double strand break repair protein)
- RNH1 (ribonuclease/angiogenin inhibitor 1)
- STIMATE (STIM activating enhancer)
- TAF1A (TATA-box binding protein associated factor, RNA polymerase I subunit A)
- TARBP1 (tRNA guanosine 2 -O-methyltransferase TARBP1)
- TNFRSF4 (TNF receptor superfamily member 4)

Down-regulated or lower (46):
- ADRA1A (adrenoceptor alpha 1A)
- ALOX5AP (arachidonate 5-lipoxygenase activating protein)
- ANAPC5 (anaphase promoting complex subunit 5)
- AP1M2 (adaptor related protein complex 1 subunit mu 2)
- AP1S2 (adaptor related protein complex 1 subunit sigma 2)
- ARFIP2 (ARF interacting protein 2)
- ATP5MJ (ATP synthase membrane subunit j)
- ATP6V0A1 (ATPase H+ transporting V0 subunit a1)
- AURKA (aurora kinase A)
- AVEN (apoptosis and caspase activation inhibitor)
- CALCRL (calcitonin receptor like receptor)
- CCDC33 (coiled-coil domain containing 33)
- CCDC40 (coiled-coil domain 40 molecular ruler complex subunit)
- CLPTM1 (CLPTM1 regulator of GABA type A receptor forward trafficking)
- CMPK1 (cytidine/uridine monophosphate kinase 1)
- CNOT4 (CCR4-NOT transcription complex subunit 4)
- CPNE3 (copine 3)
- CYCS (cytochrome c, somatic)
- DCP1A (decapping mRNA 1A)
- DEPDC1 (DEP domain containing 1)
- DPF2 (double PHD fingers 2)
- DYRK1B (dual specificity tyrosine phosphorylation regulated kinase 1B)
- EID1 (EP300 interacting inhibitor of differentiation 1)
- GNA15 (G protein subunit alpha 15)
- GPC1 (glypican 1)
- HNRNPH2 (heterogeneous nuclear ribonucleoprotein H2)
- HSPG2 (heparan sulfate proteoglycan 2)
- IFI44L (interferon induced protein 44 like)
- IFT74 (intraflagellar transport 74)
- IL21R (interleukin 21 receptor)
- INPP1 (inositol polyphosphate-1-phosphatase)
- KLHL35 (kelch like family member 35)
- NALF2 (NALCN channel auxiliary factor 2)
- NPEPL1 (aminopeptidase like 1)
- PHC1 (polyhomeotic homolog 1)
- PKLR (pyruvate kinase L/R)
- PLXND1 (plexin D1)
- PMP22 (peripheral myelin protein 22)
- PTMA (prothymosin alpha)
- RARB (retinoic acid receptor beta)
- REEP4 (receptor accessory protein 4)
- RPA1 (replication protein A1)
- SOX11 (SRY-box transcription factor 11)
- ST3GAL6 (ST3 beta-galactoside alpha-2,3-sialyltransferase 6)
- WNT7A (Wnt family member 7A)
- WSB2 (WD repeat and SOCS box containing 2)
